Gene list: CPC014 MCF7 24H-hy-10044-10.0
Species: Homo sapiens
Database: Enrichr library LINCS L1000 Chem Pert
Set type: genes differentially expressed after treatment with a drug or compound
Resource: https://clue.io/

Up-regulated or higher (120):
SMNDC1 ISYNA1 TMEM230 CCR9 ABCA6 CRADD FASTKD2 ITGB6 DNMT3L CLEC4A KHDRBS3 CFH POU5F1P4 CASP1 PRY MISP DCAF11 PPFIBP1 ADCYAP1 ACTL7A GUF1 BLCAP KIF5B DICER1 FDFT1
DNAH6 DUSP22 ABCA5 CYSLTR2 PTPRO AOX1 CCDC106 CLEC16A NVL GUCY1B1 CD47 CCDC25 ITGAE CLN8 FRMPD1 AGK ASCL3 AKR1C1 C2CD2L ANK1 CAPN10 ITGB5 KAT7 CHST3 CD209
ALG12 CCNF ARHGAP35 HESX1 SMC1A AMACR ADCY2 CHRD FOXF1 APOA1 CALM1 AGAP2 L1CAM PPFIBP2 HTR5A KCNJ12 SYK CYP4A11 SORBS3 HDAC6 AP1S1 ITPR1 DPT AKR1C2 CAV2
STK10 APBA1 DPM2 CRAT HSP90B1 ETHE1 CALU EBP SPAG7 ARL2BP EI24 SLC25A46 NOX4 RAC2 APMAP PROS1 COMMD4 AK2 B4GALT1 ZWINT ARHGEF17 BGN ADA JPT2 BHLHE40
PMM2 APOBR EDA ARHGEF2 AP3S2 BET1 ARID5B TRAPPC3 HLA-DRA B9D2 GABRB3 ATXN2L TACC2 H2BC8 CASP6 FXYD7 ARIH1 UTP14A HSPA8 ATP2B1

Down-regulated or lower (121):
ANXA11, DDX19A, ANKHD1, IGHM, CD7, GUCY1A2, CDC6, ALOX12, DUSP3, BCAR3, APOOL, LAGE3, ASB4, BCL6, CDKL5, CETP, KIFBP, GNAS, ANKRD36BP2, ETV1, DDOST, ATP8B2, ANKLE2, ASB1, NIBAN1,
STAT5B, APAF1, TIMM17B, CHST3, ELMO1, HAMP, FBXO2, CIC, ST3GAL5, ARHGAP26, AGGF1, CCL16, HYOU1, AMD1, GABRG2, CNOT4, CD84, CXCL2, C2CD2, ARL1, ADCY1, CENPA, EIF4EBP1, CD47, DOK4,
PIN1, TFDP1, EIF4G1, OXCT1, COL4A6, CCL13, DBN1, SACK1E, FERMT2, FOLH1, ACTB, INSIG1, ANXA3, COL5A1, ARMC8, AAK1, GPLD1, B3GAT3, ADRA1A, SATB1, JMJD6, ARTN, GMPR2, BABAM2, PSME2,
H2BC5, ACTR5, GPX7, DAXX, ACOT13, ARHGEF40, CHMP6, TVP23B, BATF, CDC16, GFI1B, DEGS1, FAM86B1, MYL9, E2F4, ADSS2, CNIH1, PTPRC, ALOX12B, FBN2, CYP2D6, ALAD, CDC14A, ARHGDIB, ADAM5,
AHCYL2, DRAM1, STMN1, CDH18, FRAT2, IL16, FXYD3, FUBP1, ATP6V1D, HLA-DRB6, LSR, GTF2A1, DLX4, EED, ZC2HC1C, FLJ11292, DSCC1, CD86, CES3, NENF, H2AC8
